# CA-44-WJ06_0.1uM

Organism: Homo sapiens
Source: Harmonizome dataset NIBR DRUG-seq U2OS MoA Box Gene Expression Profiles
Set type: drug perturbation
Association: gene-drug perturbation associations by differential expression of gene following drug perturbation
Measurement: gene expression by RNA-seq

Dose=0.1uM, Tnp-470, Methionine Aminopeptidase-2 (MetAP2) Inhibitors;Angiogenesis Inhibitors targeting METAP2 (Novartis, 369976)

Increased expression (34):
MT2A TIMP1 UBC UBB CDPF1 PSMB6 MRPL52 LGALS1 PGP GSTP1 NDUFA11 ELOB S100A6 NDUFAF8 NDUFB9 MRPS15 JPT1 HSPB1 TRMT112 RPLP1 COX8A NDUFB11 YIF1A COX7A2 KRT18
BAX GADD45GIP1 PFN1 NNMT CIAO2B NDUFB7 ATP5MC3 NDUFS7 ECI1

Decreased expression (2):
CRMP1, RPL22L1

Link: https://pubchem.ncbi.nlm.nih.gov/compound/369976
